BRD-A19500257_geldanamycin_HS578T_3_h_0.04_um
Homo sapiens, Harmonizome dataset LINCS L1000 CMAP Signatures of Differentially Expressed Genes for Small Molecules

Set type: small molecule perturbation
Association: gene-small molecule associations by differential expression of gene following small molecule perturbation
Measurement: gene expression by L1000 assay

Increased expression (35):
- 1060P11.3
- ATF3 (activating transcription factor 3)
- BAG3 (BAG cochaperone 3)
- C3 (complement C3)
- C6orf62 (chromosome 6 open reading frame 62)
- CCT2 (chaperonin containing TCP1 subunit 2)
- CD163 (CD163 molecule)
- CFB (complement factor B)
- COL1A1 (collagen type I alpha 1 chain)
- CP (ceruloplasmin)
- DNAJA1 (DnaJ heat shock protein family (Hsp40) member A1)
- DNAJB1 (DnaJ heat shock protein family (Hsp40) member B1)
- EIF5A (eukaryotic translation initiation factor 5A)
- FEZ1 (fasciculation and elongation protein zeta 1)
- HSP90AA1 (heat shock protein 90 alpha family class A member 1)
- HSPA1A (heat shock protein family A (Hsp70) member 1A)
- HSPA6 (heat shock protein family A (Hsp70) member 6)
- HSPA8 (heat shock protein family A (Hsp70) member 8)
- HSPD1 (heat shock protein family D (Hsp60) member 1)
- HSPH1 (heat shock protein family H (Hsp110) member 1)
- IER5 (immediate early response 5)
- IGF1R (insulin like growth factor 1 receptor)
- KDM5A (lysine demethylase 5A)
- LCN2 (lipocalin 2)
- MAN1C1 (mannosidase alpha class 1C member 1)
- MSLN (mesothelin)
- PDZK1IP1 (PDZK1 interacting protein 1)
- PTPRN2 (protein tyrosine phosphatase receptor type N2)
- RPS27L (ribosomal protein S27 like)
- SOD2 (superoxide dismutase 2)
- SOX9 (SRY-box transcription factor 9)
- TCN1 (transcobalamin 1)
- TNFRSF10B (TNF receptor superfamily member 10b)
- TNFSF10 (TNF superfamily member 10)
- TWIST1 (twist family bHLH transcription factor 1)

Decreased expression (22):
ADGRF5, DEPTOR, ETS1, FGF13, GULP1, H1-0, HHEX, IGHM, IGL, IPO13, KRT18, LGALS3, LYST, MAOA, MS4A1, POLE2, RNH1, SCGB2A2, SPP1, STC1, TFF3, TRIM2
